Organism: Homo sapiens
Source: Harmonizome dataset Tahoe Therapeutics Tahoe 100M Perturbation Atlas
Set type: drug perturbation
Association: gene-drug perturbation associations by differential expression of gene following drug perturbation
Measurement: gene expression by RNA-seq

Increased expression (100):
DDX1 MEIS2 GULP1 IGF2 DPH6 MAP1B MAP3K1 TPST1 MYO6 TRIO LGR5 FHIT AOPEP RUNX1T1 PLEKHA5 PTEN FMN1 PRRC2C AUTS2 TCF7L2 LIMCH1 TENT5A CD36 PLPP1 PDE3A
AKAP12 NRP1 PTPRE KLHL13 DNM3 BMPR2 ANGPT1 PACS1 NRG1 CEMIP PPFIBP1 ARHGAP24 IFI16 SYT1 TRPA1 EEF2 ANK3 DKK2 APP SLITRK6 SPTBN1 GNG2 ATXN1 SOS1 SKIL
TCF12 BCAS3 SRRM2 PRRC2B DLC1 REV3L ANO6 CAMK1D CDH2 DNMBP EXOC4 TBX2 SRPK2 TMTC2 CARD16 PABPC1 USP34 FOXP1 PTK2 HIF1A RO60 CACNB2 DUSP10 GAPDH PRSS12
DDX60L UBE2H RFX7 GNAS TBC1D4 PTPRK ZNF292 SCN9A MEF2A SENP6 GATA3 ANKRD17 PICALM COL4A5 ZFHX3 PNPT1 PARP14 AFF4 TPR NR3C1 PPP3R1 SSBP3 MMP16 ZBTB20 TEAD1

Decreased expression (100):
- VCL (vinculin)
- EXT1 (exostosin glycosyltransferase 1)
- HSPA5 (heat shock protein family A (Hsp70) member 5)
- TRIB2 (tribbles pseudokinase 2)
- LSAMP (limbic system associated membrane protein)
- HSP90B1 (heat shock protein 90 beta family member 1)
- RBMS3 (RNA binding motif single stranded interacting protein 3)
- GBE1 (1,4-alpha-glucan branching enzyme 1)
- RPTOR (regulatory associated protein of MTOR complex 1)
- MCL1 (MCL1 apoptosis regulator, BCL2 family member)
- AKT3 (AKT serine/threonine kinase 3)
- CTNND1 (catenin delta 1)
- TPM1 (tropomyosin 1)
- ZSWIM6 (zinc finger SWIM-type containing 6)
- HSP90AA1 (heat shock protein 90 alpha family class A member 1)
- MAML2 (mastermind like transcriptional coactivator 2)
- FNDC3A (fibronectin type III domain containing 3A)
- AEBP2 (AE binding protein 2)
- MYO1E (myosin IE)
- EGFR (epidermal growth factor receptor)
- AGAP1 (ArfGAP with GTPase domain, ankyrin repeat and PH domain 1)
- PTPRD (protein tyrosine phosphatase receptor type D)
- FNDC3B (fibronectin type III domain containing 3B)
- GSE1 (Gse1 coiled-coil protein)
- ACTG1 (actin gamma 1)
- GMDS (GDP-mannose 4,6-dehydratase)
- ACTN1 (actinin alpha 1)
- ARF1 (ARF GTPase 1)
- TIMP2 (TIMP metallopeptidase inhibitor 2)
- NUFIP2 (nuclear FMR1 interacting protein 2)
- MDGA2 (MAM domain containing glycosylphosphatidylinositol anchor 2)
- COL1A1 (collagen type I alpha 1 chain)
- ERO1A (endoplasmic reticulum oxidoreductase 1 alpha)
- CUX1 (cut like homeobox 1)
- IGF1R (insulin like growth factor 1 receptor)
- SEPTIN9 (septin 9)
- CORIN (corin, serine peptidase)
- ERRFI1 (ERBB receptor feedback inhibitor 1)
- KDM3A (lysine demethylase 3A)
- MORF4L2 (mortality factor 4 like 2)
- CANX (calnexin)
- EGR1 (early growth response 1)
- HSPA8 (heat shock protein family A (Hsp70) member 8)
- SLC5A3 (solute carrier family 5 member 3)
- SOD2 (superoxide dismutase 2)
- CCDC47 (coiled-coil domain containing 47)
- SCD (stearoyl-CoA desaturase)
- ANKHD1 (ankyrin repeat and KH domain containing 1)
- P4HB (prolyl 4-hydroxylase subunit beta)
- PDLIM5 (PDZ and LIM domain 5)
- MARCHF6 (membrane associated ring-CH-type finger 6)
- ROBO1 (roundabout guidance receptor 1)
- ERN1 (endoplasmic reticulum to nucleus signaling 1)
- INTS6 (integrator complex subunit 6)
- LARGE1 (LARGE xylosyl- and glucuronyltransferase 1)
- BNIP3L (BCL2 interacting protein 3 like)
- FRMD4A (FERM domain containing 4A)
- PCNP (PEST proteolytic signal containing nuclear protein)
- SLC16A3 (solute carrier family 16 member 3)
- SLC38A2 (solute carrier family 38 member 2)
- RNF150 (ring finger protein 150)
- IRF2BP2 (interferon regulatory factor 2 binding protein 2)
- NREP (neuronal regeneration related protein)
- PIBF1 (progesterone immunomodulatory binding factor 1)
- AFF3 (ALF transcription elongation factor 3)
- SLC25A37 (solute carrier family 25 member 37)
- COL3A1 (collagen type III alpha 1 chain)
- DNAH14 (dynein axonemal heavy chain 14)
- RRBP1 (ribosome binding protein 1)
- GOLGB1 (golgin B1)
- DDX5 (DEAD-box helicase 5)
- PJA2 (praja ring finger ubiquitin ligase 2)
- BRWD1 (bromodomain and WD repeat domain containing 1)
- VGF (VGF nerve growth factor inducible)
- SMAD3 (SMAD family member 3)
- IER3 (immediate early response 3)
- CLINT1 (clathrin interactor 1)
- CTBP2 (C-terminal binding protein 2)
- ANK2 (ankyrin 2)
- DACH2 (dachshund family transcription factor 2)
- PCDH11Y (protocadherin 11 Y-linked)
- LMO7 (LIM domain 7)
- ATF7IP2 (activating transcription factor 7 interacting protein 2)
- RPL23 (ribosomal protein L23)
- DIAPH2 (diaphanous related formin 2)
- CDH13 (cadherin 13)
- KIAA1217 (KIAA1217)
- DTNA (dystrobrevin alpha)
- SCFD1 (sec1 family domain containing 1)
- EFNA5 (ephrin A5)
- JAK1 (Janus kinase 1)
- FAM107B (family with sequence similarity 107 member B)
- TAF1D (TATA-box binding protein associated factor, RNA polymerase I subunit D)
- PSEN1 (presenilin 1)
- RAP1B (RAP1B, member of RAS oncogene family)
- THOC2 (THO complex subunit 2)
- ACTN4 (actinin alpha 4)
- KCNMA1 (potassium calcium-activated channel subfamily M alpha 1)
- SEL1L (SEL1L adaptor subunit of SYVN1 ubiquitin ligase)
- DDIT4 (DNA damage inducible transcript 4)

Gene list: Folic acid_CHP-212
Folic acid perturbation in CHP-212 cell line (Tahoe Therapeutics)
